# CPC014 HEPG2 6H-BRD-K83691318-10.0

Organism: Homo sapiens
Source: Enrichr library LINCS L1000 Chem Pert
Set type: genes differentially expressed after treatment with a drug or compound
Resource: https://clue.io/

Up-regulated or higher (60):
- ADAMTS7 (ADAM metallopeptidase with thrombospondin type 1 motif 7)
- AGAP2 (ArfGAP with GTPase domain, ankyrin repeat and PH domain 2)
- APBA1 (amyloid beta precursor protein binding family A member 1)
- APOE (apolipoprotein E)
- ARID4B (AT-rich interaction domain 4B)
- ARIH1 (ariadne RBR E3 ubiquitin protein ligase 1)
- ASAP2 (ArfGAP with SH3 domain, ankyrin repeat and PH domain 2)
- ATN1 (atrophin 1)
- ATXN2L (ataxin 2 like)
- BMP10 (bone morphogenetic protein 10)
- BNIP3 (BCL2 interacting protein 3)
- BTBD7 (BTB domain containing 7)
- C11orf71 (chromosome 11 open reading frame 71)
- C1orf35 (chromosome 1 open reading frame 35)
- C1QA (complement C1q A chain)
- C1QB (complement C1q B chain)
- CA4 (carbonic anhydrase 4)
- CACNG5 (calcium voltage-gated channel auxiliary subunit gamma 5)
- CALM1 (calmodulin 1)
- CALU (calumenin)
- CDC40 (cell division cycle 40)
- CLN8 (CLN8 transmembrane ER and ERGIC protein)
- CYP51A1 (cytochrome P450 family 51 subfamily A member 1)
- DEFB1 (defensin beta 1)
- DPYSL3 (dihydropyrimidinase like 3)
- ECD (ecdysoneless cell cycle regulator)
- EPOR (erythropoietin receptor)
- ERG (ETS transcription factor ERG)
- ESR1 (estrogen receptor 1)
- FKBP1A (FKBP prolyl isomerase 1A)
- GPR22 (G protein-coupled receptor 22)
- GTF2E2 (general transcription factor IIE subunit 2)
- H4C4 (H4 clustered histone 4)
- HDAC6 (histone deacetylase 6)
- HEMK1 (HemK methyltransferase 1, mitochondrial release factors N(5)-glutamine)
- HNRNPA3 (heterogeneous nuclear ribonucleoprotein A3)
- HTR5A (5-hydroxytryptamine receptor 5A)
- ISYNA1 (inositol-3-phosphate synthase 1)
- JPT2 (Jupiter microtubule associated homolog 2)
- KIF5C (kinesin family member 5C)
- LAP3 (leucine aminopeptidase 3)
- LLPH (LLP homolog, long-term synaptic facilitation factor)
- NOSIP (nitric oxide synthase interacting protein)
- NPEPL1 (aminopeptidase like 1)
- PKP3 (plakophilin 3)
- PROS1 (protein S)
- PSMD9 (proteasome 26S subunit, non-ATPase 9)
- REEP4 (receptor accessory protein 4)
- RFX1 (regulatory factor X1)
- RPA1 (replication protein A1)
- RREB1 (ras responsive element binding protein 1)
- SH3BP5 (SH3 domain binding protein 5)
- SIGLEC8 (sialic acid binding Ig like lectin 8)
- SLC14A2 (solute carrier family 14 member 2)
- SLC5A6 (solute carrier family 5 member 6)
- SPICE1 (spindle and centriole associated protein 1)
- TMEM109 (transmembrane protein 109)
- UTP25 (UTP25 small subunit processome component)
- WNT7A (Wnt family member 7A)
- WSB2 (WD repeat and SOCS box containing 2)

Down-regulated or lower (30):
INPP1, TES, OXCT1, KIAA0319L, APLNR, EML3, GNA15, ACOT13, CCL18, ASGR1, CAPNS1, ATXN7L1, EYA2, CHST3, ABCC2, AGGF1, CCDC33, ECPAS, KATNA1, ITSN1, MMP1, ITGA2B, CRISP3, HCG4B, CXCR6,
HSPH1, CASKIN2, ICAM3, MELK, DAXX
